Organism: Rattus norvegicus
Source: Enrichr library DrugMatrix
Set type: genes differentially expressed in rat or human cells and tissues after a compound
Resource: https://ntp.niehs.nih.gov/drugmatrix/

Up-regulated or higher (263):
Ccdc47, Rpl10, Suclg1, Lamtor2, Actn2, Gbe1, Myl3, Emc2, Srsf11, Gja1, Fmc1, Snw1, Myadm, Pdp1, Tle5, Acsl1, Mybpc3, Timm23, Cav1, Ldhal1, Mfn2, Cul3, Kmt5a, Clu, Ubqln1,
Tnnt2, Ivd, Plec, Qki, Hectd1, Fundc1, Arhgap21, Ola1, Psmc5, Dusp7, Retsat, Hipk1, Kcnk3, Ap2m1, Furin, Rcan2, Pcca, Plcg1, Clic2, Cd36, Prdx2, Mdh1, Cryab, Canx, Mrfap1,
Tpd52l1, Sdcbp, Hrc, Ccdc141, Slc38a2, Adprhl1, Rere, Mdh2, Spop, Phospho1, Smurf2, Psme1, Zfp36l2, Ddx6, Use1, Tmem126a, Mmrn2, Pyroxd2, Ipo7, Samm50, Rgs5, Mmp15, Man1c1, Rnasek, Agl,
Ackr3, Fth1, Slc25a3, Sdhd, Gfm1, Coa5, Sypl1, Mlycd, Ndufs7, Cdh13, Pnrc1, Selenow, Pitpnb, Btbd1, LOC100910973, Tmem65, Acadl, Tarbp2, Hipk2, Pgk1, Cacna2d1, Plxnb1, Clpx, Dram2, Hspb8,
Obscn, Tspan12, Cpd, Srgn, Kat2b, Mpnd, Ccnt2, Agrn, Dock9, Tcf4, Htra3, Tspan3, Echdc2, Zeb1, Zfp91, LOC100125365, Pofut2, Tcp1, Gpc1, Nexn, Zfx, Selenbp1, Hadhb, Idh3g, Lamp1,
Rpl12, Selenop, Immt, Mrpl30, Laptm4b, Vegfa, Ndufa5, Wbp2, Tnf, Nrbp2, Serbp1, Cdc42, Rpl6, Ip6k1, Plpp7, Cd74, Lias, Atp5f1d, Cyb5b, Kgd4, Mylk3, Nf1, Dsp, Pdk1, Cxcl11,
Ube2b, Mccc1, Lcp1, Efr3a, Ptgr1, Slc25a30, Herpud1, Acaa2, Rtl8a, Abcf1, Decr1, Serf2, Lix1l, Eif5, Pfkm, Mllt6, Ndufb8, Phyhip, Cycs, Casq2, Tfrc, Myh9, Slain2, Ehd2, Msl2,
Egln1, Tns1, Tie1, Ramp2, Poglut3, Gspt1, Ets1, Pkig, Sptbn1, Trim63, Rpl23, Dlc1, Vdac2, Rb1, Armc10, Golga4, Crat, Cox6a2, Brox, Irx4, Klf9, Prkar1a, Acox1, Wnk1, Nfib,
Eif5b-ps1, Marchf6, Acadm, Alas1, Prkar2a, Aqp7, Hfe, Nnt, Ndrg4, Hspa5, Lamb2, Smpd1, Tnni3, Rnf10, Fgf9, Mrps16, Coq10a, Dlat, Mrps23, Gripap1, Zfand6, Trim35, Kcnb1, Ltbp4, Kctd1,
Hspb6, Atp2b1, Fbxw11, Dync1li2, Nedd4, Pdk2, Uqcrc2, Acadvl, Ppp3ca, Kmt5c, Micos10, Kansl3, Puf60, Macrod1, Mrpl17, Dek, Apoo, Ppfibp1, Pum2, Hhatl, Tcea3, Ccl6, Hnrnpk, Slco2b1, Pmpca,
Sec31a, Ephx2, Rbpms2, Pdia3, Tmem38a, Gstp1, Mrps9, Med1, Atp5pb, Gclm, Zfyve21, Dhrs7c, Mavs

Down-regulated or lower (337):
Scn4a, S100a16, Gask1b, Ubl3, Fam174a, Fam162a, Alas2, Txn1, Atp5f1a, Tnfrsf12a, Rbis, Septin4, Glul, Plaa, Amhr2, Akt1, Tmed9, Tmem50a, Eef1b2, Ehd4, Cox7a2l, Rmnd5a, Eef1g, Mrps5, Rps15,
Csde1, Hspe1, Kmt2b, Myh11, Lmod2, Mag, Sub1, Abi3bp, Mmp14, Mgat3, Tagln, Mrpl27, Crym, Penk, Creg1, Rps11, Arf4, Coprs, Rpl39, Pdk4, Col6a3, Cox8b, Itpa, Tgm2, Pcsk6,
Ccn3, Hacd1, Eif4a1, Rab5if, Esd, Acot13, Ccn2, Psmc1, Tpt1, Id1, Eln, Hk1, Pccb, Perp, Plod2, Btf3, Igfbp5, Faap24, Adsl, Phb2, Eif3h, Slpi, Atp5mc1, Id3, Rarres2,
Sparcl1, Bag3, Kmt2c, Dstn, Timm10, Nme2, Vps4a, Pecr, Mfge8, Ccdc80, Baat, Rack1, Park7, Flna, Ccng1, Rps17, Hrg, Ran, Bhlhe41, Plin3, Col4a5, Gsta2, Usp2, Pkdcc, Uqcc2,
Cisd1, Stard7, Tln2, Hbs1l, Fbxw5, Cmbl, Pcbp1, Rbbp7, Ckm, Fh, Itga8, Ndufb7, Rpl32, Npc2, Slc2a4, Tuba1b, Atp5mc2, Pkp2, Atp5f1c, Ndufv2, Ppa1, Col1a1, Adora3, Anxa1, Rps8,
Ppif, Atp6v0e2, Ppp2r1b, Kcna2, Snrpb, Mrpl41, Akr1a1, Tmem134, Popdc2, Abi1, Pgap6, Cnn1, Chst10, Katnbl1, Ghdc, Cdc50a, Osbpl9, Adam15, Mcrip2, Lgals1, Amfr, Cavin1, Rex1bd, Ccnd2, Hspa8,
Gpihbp1, Fbln5, Fhl2, Rps6, Pacc1, Ywhah, Spink8, Tmem50b, Kank1, Bzw2, Sox18, Inpp5a, Ibsp, Dapk1, Ptgis, Ttc1, Ldha, Wsb2, Rps3a, Unc50, Atp5po, Aoc3, Mxd4, Ehd1, Arl6ip5,
Rpl35a, Sparc, Smad4, Fgl2, Nme1, LOC690109, Dynll1, G6pd, Ing4, Stip1, Sertad1, Manf, Lmcd1, Palm2akap2, Icam2, Plat, Ppp1ca, Vps51, Acta2, Nedd8, Cltc, Anp32e, Ldaf1, Ciao2b, Pts,
Rpl29, Atp1b1, Esam, Ndufa10l1, Ddx27, Cox14, RGD1561181, Mtx2, Ssr2, Abhd8, Tmem11, Cavin3, Hadh, Stmn1, Hmga2, Rock2, Gabarap, Hnrnpm, Tubb4b, Rps20, Ivns1abp, Tgfb3, Lum, Nap1l4, Cdk11bl1,
Rhoa, S100a4, Fbxo9, Fabp4, Atp6v0b, Casq1, Ndfip1, Ntmt1, Cfap20, Ltap1, Ndufb5, Pgam1, Serpini2, Lage3, Napa, Mrps27, Cs, Alkbh3, Ppp2ca, Sert1, Pcolce, Mgp, Cops9, Guk1, Tppp3,
Cox5a, Tceal8, Copz1, Btg2, Prph, Podxl, Postn, Msrb1, Dcn, Abra, Acta1, Pfdn1, Ube2f, Fkbp1a, Hopx, Snx3, Arid2, Got2, Vdac3, Rps19, Lsm5, Cpt1a, Itgb1bp2, Snrpel1, Ctbp1,
Ngdn, Kdelr2, Atp5mf, Timm17a, Bgn, Asic3, Grpel1, Arl2bp, Sec11a, Pmp22, Bri3, Uqcrh, Polr2c, Pfdn5, Tln1, Mrps7, Cidea, Wdr83os, Ppp1r3c, Cyp51, Shmt2, Fam111a, Col5a1, Zfp330, Timm21,
Sln, Txnip, Hsbp1, Tpm2, Selenof, G0s2, Memo1, Msantd4, Calm2, Psme2, Csrp3, Pdlim3, Rnase4, Calm3, Gnb1, Fhl1, Pklr, Mrps30, Churc1, Actr10, Psmb7, Tmem147, Bsg, Pnp, Psmd4,
Mrps35, Rpl10a, Pdlim1, Cops2, Sh3bgr, Psmb2, Mrpl15, Rpsa, Nlgn2, Csrp1, Rpl21, Urod

Gene list: Papaverine-69 mg/kg in CMC-Rat-Heart-1d
